9-ING-41_NCI-H23
Homo sapiens, Harmonizome dataset Tahoe Therapeutics Tahoe 100M Perturbation Atlas

9-ING-41 perturbation in NCI-H23 cell line (Tahoe Therapeutics)

Set type: drug perturbation
Association: gene-drug perturbation associations by differential expression of gene following drug perturbation
Measurement: gene expression by RNA-seq

Increased expression (100):
GAPDH, PTMA, HSP90B1, EEF2, TPT1, ITPR2, RPS8, DNAJA1, RPL35A, PARP14, HLA-B, RPL23, ATP1B3, MDGA2, EIF2AK2, AKAP12, RPL31, HSPA5, CANX, RPLP1, IFI6, AEBP2, RPS27A, HSP90AA1, EIF4G3,
RPL37, TFPI2, RPLP0, CAVIN1, RPL38, SCD, RPL11, ENO1, NAP1L1, YWHAB, RPL34, GOLGB1, HSPH1, CALM2, RPL37A, RIMS2, VIM, RPS13, RPL7A, STAU1, HSPD1, NPM1, RPS24, IER3, GNAS,
WWOX, RPS21, RPS27, ARL6IP1, SQSTM1, BZW1, IL6ST, DSPP, CALR, PATJ, FTL, PDIA4, FUS, RPS29, RPL17-C18orf32, RPL4, RPS10, NIPBL, RAB1A, HNRNPK, RPL36A, RPS20, RPS16, VCP, CDK12,
PRELID2, B2M, CUX1, RPL12, BPTF, RPL39, RACK1, TPM4, HOMER1, SRP72, UBB, RPS6, RPL13A, RPL30, NEK10, INTS6, RPS25, ZSWIM6, SFTPA2, RPL26, RPS19, PLOD2, LRP1B, MAGI2, RPL8

Decreased expression (100):
TXNRD1, SMURF2, TRIO, OSMR, KPNA4, SRGAP1, NABP1, CCNL1, EGR1, ITGB1, RAD51B, MARCHF4, PHLDA1, THSD4, SPRED2, RTN4, ZCCHC7, KCNQ5, CDK17, KLF7, SBF2, POTEF, HERC4, SLC4A7, SMAD3,
PTPN12, IMMP2L, GRAMD1B, POLR2A, EML4, PHLDB2, ATP11A, PABPC1, KCMF1, GATAD2B, CSDE1, SEMA3C, PFN1, PTK2, ZBTB20, CSNK1A1, RBM25, WDR43, ACTN1, RICTOR, CMSS1, ATP13A3, XRCC5, EXT1, EGFR,
TANC2, UBA6, ANO6, VMP1, GSK3B, VCL, ARID2, ACTR3, FMNL2, RBM39, SHB, MYPN, PNN, ELL2, BIRC6, ADAM9, LATS2, LRPPRC, PHIP, COPA, CAPZA1, JMJD1C, RUSC2, CCDC91, TIPARP,
SFPQ, SHC1, XPO6, SNX9, NTSR1, RNF145, CDCP1, TSC22D2, AKT3, STC1, USP34, CDYL, MAP3K20, PCNX1, ETS1, PPM1L, CRIM1, HNRNPC, OGT, MNAT1, WWTR1, MSN, STAT1, DDAH1, BMAL2
